DDR1
Homo sapiens, Harmonizome dataset CM4AI KOLF21J CRISPRi Gene Perturbation Atlas

discoidin domain receptor tyrosine kinase 1. Receptor tyrosine kinases play a key role in the communication of cells with their microenvironment. These kinases are involved in the regulation of cell growth, differentiation and metabolism. The protein encoded by this gene belongs to a subfamily of tyrosine kinase receptors with homology to Dictyostelium discoideum protein discoidin I in their extracellular domain, and that are activated by various types of collagen. Expression of this protein is restricted to epithelial cells, particularly in the kidney, lung, gastrointestinal tract, and brain. In addition, it has been shown to be significantly overexpressed in several human tumors. Alternatively spliced transcript variants encoding different isoforms have been described for this gene. [provided by RefSeq, Feb 2011] (NCBI Entrez Gene Database, 780)

Set type: gene perturbation
Association: gene-gene perturbation associations by differential expression of gene A following perturbation of gene B
Measurement: gene expression by RNA-seq

Increased expression (229):
PCDHA8, IGFL2, NANOS2, TMEM176A, TRIM17, TNFSF14, DSG3, PAX8, CEP295NL, SIGLEC7, CDH5, PLEK, SOX1, CD300LG, TBX21, CCDC116, TMPRSS11F, FAM187B, FAM90A26, RNF17, CST11, CD6, ASB10, RPE65, BHMT2,
DIO3, BMP5, WIZ, ACY3, SPACA3, MAS1, HES2, STEAP4, MMP20, LRRC61, S100A1, ADAMTSL5, GADL1, C1orf141, TDRD9, LRRC10B, KHDC3L, KCNE2, CPB1, GMNC, TMEM132C, KLHL33, CATSPERH, H3-5, STING1,
C3AR1, YIPF7, ROPN1L, CLDN14, TRAPPC3L, MYH7, FIMP1, CCDC9B, PLAAT4, DIPK1C, TEKTL1, TEX53, LOC124906010, LOC124902436, SERTM2, LHFPL7, CFAP299, DNAAF6, MPIG6B, SLC2A5, IQCF3, KLRF2, TBX3, PDE1B, NHLRC4,
IL3, ZNF575, LOC124901872, NXPE2, CLDN2, PRR18, C7orf57, CLEC17A, ASB9, BDKRB1, XKR3, IMPG1, CLEC6A, NPIPB8, GDF7, OOSP1, LRRC3C, PCDHB11, PNLDC1, RAB40AL, VAV1, NT5C1B, PALMD, EBF2, GP1BB,
APOH, PHOSPHO1, F13B, MAGEB17, ANKRD62, AGR2, NCR3, ACSM1, DNAJC22, FZD1, RGR, EPO, ZNF132, CSF2RB, GSTA1, SMLR1, SEC14L3, SERPINA6, DRD2, CATIP, ODF1, POU2AF1, HKDC1, CHRNA1, KCNF1,
HMGCS2, GOLGA6B, PRR35, AQP5, FGR, CSTA, ITGB7, POTEF, NMBR, FKBP1C, BTG4, SIRPG, OR6B1, WNT10B, TCN1, RP1, NRGN, GPR150, OR51I2, LPA, MMP13, GALP, GOLGA8R, FGF6, FGF17,
SMCO3, GABRD, DHRS9, PDX1, CYP4B1, TPH1, PHACTR3, RERGL, OR14A2, CLIP4, KLK14, SLC5A2, ADGRF3, DPH6, OR2A5, INSL6, CA9, TDRD1, SRL, CATSPERD, RFTN2, SLITRK3, HSD17B12, MELTF, LIFR,
DBF4, CCDC93, RUFY2, LFNG, MED17, TUFT1, ELK1, SLC15A3, CAPZA1, COA8, MYH11, NOCT, RSPH9, TGM1, ATP6V1E2, MMP9, ST6GAL1, ZNF774, STAM2, GAD1, B3GNT3, CDH22, TRIB1, VPS13D, GPS1,
JPT1, ITPR3, KALRN, SNX4, ABI3BP, LHFPL2, ZMAT5, RPN1, CHST9, RPS6KA5, CTNNAL1, ZC2HC1C, FEM1A, DYNLT3, EID2, YIF1A, MYO1D, R3HDM2, TADA3, TMSB15C, CTTNBP2NL, EIF6, CMC1, CDCA7L, MRPL24,
CDK1, NAF1, ATP8A2, IFI27L2

Decreased expression (102):
GHRL CD86 CHRNA3 ZNF471 CARNS1 TMEM229A THSD8 CDKN2A CNTFR ACBD5 SYTL4 UBA7 NLRP6 SFTPD SERF1A NR4A3 GDNF MOGAT3 TNFSF15 PARP3 PDE6A HAL GDF9 VAX2 THBD
ISL1 SHISA8 H3C14 FLACC1 C20orf204 SVOP ITGA11 AGAP2 H4C12 TMEM40 NXPE1 FAIM2 ETV3L RGCC CDC25A ALDOC PHLDB1 ZNF154 SPTBN1 EPS15 MIA3 TMEM161B CLEC4C APOBEC3H TCP11L2
PSMD14 POLD4 ANO2 PAK2 TECPR2 CROCC UNK BAG4 CNIH2 BTBD1 PTPMT1 NAALADL2 HRK BABAM1 MBIP ZNF221 BEST4 GABRQ FASTKD1 ING1 TSGA10IP CDKN3 KCNK2 RELT RTBDN
TGFBI ACVR1B STARD3NL UCK2 CCDC24 TRDMT1 ATAD3A MAGEF1 RRM2B CD46 DPP9 MRPL3 ZNF358 SCN5A PISD SECISBP2 SLC44A5 PPM1L FAAP24 HSPBAP1 STK32B CYB5R1 XPOT CD276 MED21
UBE2T CRELD2
